ITPR1 knockdown 96h A375
Homo sapiens, Enrichr library L1000 Kinase and GPCR Perturbations

Set type: genes differentially expressed after knockdown, knockout, mutation or overexpression of the named gene
Resource: https://clue.io/

Up-regulated or higher (300):
ABCD1 ACTMAP ACTN4 ADAM30 ADAMTS6 ADCY10 ADRA1A ADRA1B AGRP ALX4 ANGEL1 ANP32A-IT1 AP3D1 AP4E1 APIP APOL5 APOM ARHGEF12 ARMCX5 ATG4B AVPR1A B3GALT1 BCAS2 BCO1 BLCAP
BMP8B BPY2 C5AR2 CCDC134 CCDC144A CCDC177 CCDC22 CCDC85B CCL16 CCN4 CCNK CDH3 CDY1 CELA3A CFAP43 CHRND CHRNG CLPP COPS2 CRHR2 CRK CYTH4 DAPK2 DBF4B DCAF13
DDX4 DHX34 DLGAP2 DLGAP4 DSTYK E2F3 EEF1G EIF3G ELOC ELSPBP1 ENPP4 ESRRA ETAA1 EXOC7 EXOSC1 FAF2 FAM174C FAM182B FAM215A FBXO4 FCF1 FLJ13224 FN3K FOXB1 FOXC2
FOXD3 FOXO4 FZD5 GABRR1 GAD2 GCM2 GDF11 GFRA2 GLYR1 GNRH1 GOLGB1 GON4L GPR135 GPR85 GPR87 GRIN2B GRM2 GYG2 H2AC15 H4C2 H4C6 H4C7 HAUS2 HCG4B HELLS
HES2 HEXA-AS1 HIC1 HIKESHI HLA-A HMCES HOXD9 HR44 HTR2B IFNA1 IFT140 IKZF3 IL12B IL13RA1 IL18RAP IL1A IMPACT INO80D INSL6 INTS3 ISG20L2 ITGA9 ITGB1 JHY JRKL
KCNC2 KCNJ4 KCNK13 KDM3A KDM5A KIF25-AS1 KIFC3 KLHL35 KRT12 KRT35 KRTAP2-4 LARP7 LDB1 LDLR LOC100287483 LPA LUZP4 MAGEB4 MAGEH1 MAP1S MAPK13 MCF2 MCF2L2 MCFD2 MED18
MGAT1 MGC13053 MORC1 MROH9 MTF2 MTMR7 MYCT1 MYO9B NAA40 NDUFAF4 NEU2 NFKB2 NMBR NOL10 NOP16 NPAP1 NPHP4 NR0B2 NRBF2 NRTN NTAN1 NUDT9 NXPH4 NYX OCLM
ODZ3 OGFR OPN1SW OR10J1 OR2B2 OR3A2 OR7C1 OXCT2 P2RX7 PAX1 PAX2 PBOV1 PBX3 PCDHGC3 PDE6C PEG3 PEX11B PGK2 PHC3 PHEX PIK3R5 PIWIL2 PLA2R1 PLEKHO2 PLIN2
PMCHL1 PMVK POFUT2 POLRMT PON1 PPARA PPP4R2 PPY2P PQBP1 PRICKLE3 PROSER1 PRPH2 PRRX2 PSG1 RAB40A RAB9BP1 RAD21L1 RARS1 RBM26 RBM39 RBMXL2 RCVRN RMND5B RNF40 RPL27
RPL5 RPS12 RPS24 RPS2P45 RRAGB RRP12 S1PR5 SARDH SCGN SCN2A SGSM2 SIK2 SLC25A30 SLC25A4 SLC27A6 SLC2A4 SLC35E1 SLCO4A1 SMC6 SMG7 SOX2 SOX4 SPATA1 SPATA31F2P SPICE1
SSX7 ST8SIA1 STK4 SUGP1 SYCE1L SYN3 SYNGR1 TAOK2 TAS2R13 TAS2R3 TAS2R9 TAX1BP3 TBCD TBX1 TEX14 TFR2 TGS1 TICAM1 TMEM115 TNR TOR1A TP73 TRBC2 TRHR TRIM10
TRMT44 TRPC6 TTTY2 TULP2 UFL1 USP29 VENTXP1 VPS33A VPS35L VPS50 XCR1 ZC3H7B ZGPAT ZNF221 ZNF224 ZNF225 ZNF35 ZNF407 ZNF41 ZNF484 ZNF74 ZNF780B ZNF81 ZPR1 ZSCAN16

Down-regulated or lower (300):
GDF9 CLSTN1 OAS1 FASTKD4 RUNDC3A WAS COX6B1 DOCK9 NEDD4 ATP6V0A2 MAOA TUBGCP3 ABCG4 ROM1 DAB1 CTNNBL1 AGFG1 SDHB ITSN1 MIA2 PDK1 RPS13 POLR2K KIF5A SH2D4A
NCOA3 PDE8A SLC41A3 SLC35F2 RPAIN TOM1 PTGIR COL5A3 SKP2 RPS4X LRRC75B OR7E14P KDM4C GSN-AS1 NOS1 LOC100507284 PBRM1 OGDH PIR SNX6 PIK3R4 CAMTA1 ABHD5 HSPA4 ITGBL1
GPR75 RBMS2 GRK6 PSME4 MYCBP APOO PTCD1 AAK1 MTX2 OR52A1 PRPS1 IPO7 NUP62CL HDAC3 GYS1 MRPL9 CCDC86 DDB2 AP3S2 LYN ENTPD2 DNAH3 POLR2C ERAP2 RUNX2
RPS28 CDKAL1 REEP2 TREX1 STX10 NFKBIA ZNF550 PAGR1 TUBGCP4 SCIN HAB1 UTY IKBKG NEUROD4 TMEM109 TMEM214 ATG13 BAG3 YBX2 IFT57 MKNK2 COG5 CLCN3 GET3 SEC61A1
RPL21 POLDIP3 LARP4B SCD5 HADHA EPHB2 PPIA ZNF592 TMEM209 SLC35B1 MAPRE3 HMGCS1 LOC646934 OPN3 MIIP ADIPOQ LIME1 PSMB8 ASTE1 KCNIP2 LCT SLC46A3 PPP2R5A ADAMTSL4 CYP2B6
CDC7 BTRC GOLGA2 MARCKS MCM3AP EIF2AK1 C1R TUBA4B VRK3 RPS5 OPA1 PRKD2 BABAM2 CRYGD ANAPC2 UBA7 RABGAP1 IL17RC MUL1 ERP44 USP9Y APLNR ACTR5 VPS13D CLCC1
TNFAIP2 TUBGCP5 KIAA0894 ZFY BID PKP4 TTPA DLEU1 IQCB1 OGG1 NHEJ1 PIK3C3 NOVA1 VAT1 DYNC1H1 NAGA DUS2 UNC119 SDF2L1 CGREF1 TWF1 ASH1L GNG3 FH MAP1LC3C
PAK1 TMLHE REEP5 ADCY3 TRMT61B KLHDC8A SLC2A8 DOCK2 RCL1 ITGA7 FARSA NFKB1 REEP1 TSPAN3 ST3GAL6 ATP6V1G1 MOG B3GALNT1 HOXA10 TSC22D2 SNAP91 USF2 NENF FAIM2 TAF1A
KIF2A CYP2C19 RIPOR1 YY2 SCNN1G HSD17B7 FAM66D SLC5A4 CNGB3 PPFIA2 CLTC NDUFC1 ZNF614 ZNF355P OMG NBL1 TMEM243 IL3 DCAF17 ARL3 PCSK6 ANKRD34C WNT11 PPEF2 IFNA6
RGL1 SIRT3 FAM20B RNF123 ANKRD27 ANKRD40 RIN2 CHML MRPS31 WWP2 SYNJ1 CD40LG UNKL CROCCP2 TSPY1 TIMELESS EFNA3 GYPA OR7E156P RAB6A APOOL AVPR1B RHO NDUFB3 COL18A1
TNK1 IKBKB CYREN CASP2 KCTD2 TM9SF1 STX2 HADH SERGEF ARMC6 ICE2 TWF2 MBD2 CHN1 CEBPZ CAB39 CBR1 PFKP EIF5A2 TFDP1 DNM1 IVD SRPK1 CDIPT TIMP1
ACADS SNAP25 ACVR1B PEX11A SH3GL3 LMTK1 RABEP1 VDAC3 BCAP29 TAS2R14 HSD3B1 NRP1 B3GNT2 SLC5A3 IFT46 RBBP7 ZNF675 TMEM50A TRADD ARMC8 HOMER2 HMGCL SPATS2 IFITM1 MAX
